Organism: Homo sapiens
Source: Harmonizome dataset LINCS L1000 CMAP Signatures of Differentially Expressed Genes for Small Molecules
Set type: small molecule perturbation
Association: gene-small molecule associations by differential expression of gene following small molecule perturbation
Measurement: gene expression by L1000 assay

Increased expression (18):
TCF7L2 H1-2 CYB5R2 SPON1 ADGRG6 PTGS1 CD40 PTPRE ARMCX1 XIST NEB SCG5 NLRP2 PERP ST18 ZBED2 RNASE1 GOLGA4

Decreased expression (8):
- CNPY3 (canopy FGF signaling regulator 3)
- GCH1 (GTP cyclohydrolase 1)
- BEX1 (brain expressed X-linked 1)
- SORD (sorbitol dehydrogenase)
- SORL1 (sortilin related receptor 1)
- FOLR1 (folate receptor alpha)
- ELOVL5 (ELOVL fatty acid elongase 5)
- TUBB2B (tubulin beta 2B class IIb)

Gene set: BRD-K25836724_-666_MCF7_6.0_h_10.0_um
